Organism: Homo sapiens
Source: Harmonizome dataset Tahoe Therapeutics Tahoe 100M Perturbation Atlas
Set type: drug perturbation
Association: gene-drug perturbation associations by differential expression of gene following drug perturbation
Measurement: gene expression by RNA-seq

Increased expression (100):
AKAP12, FBL, ACTG1, SUPT5H, PABPC1, VCL, ERRFI1, SERPINE1, JMJD1C, SFTPA2, ZCCHC7, ASPH, MYH9, HSP90AB1, KCNMA1, ARRDC3, SAMD4B, WWTR1, NPM1, VMP1, DST, ACTN4, SCD, TMEM41B, SEPTIN9,
PCBP2, ASAP2, APLP2, IGF2BP3, USP34, CDK19, EEF1A1, IPO7, OGA, DSCAM, RERE, APP, MCL1, UACA, HSP90B1, SLC4A7, NPAS2, CSNK1A1, PDE10A, MACF1, CRIM1, PAF1, LDHA, EIF3A, SMYD3,
TPM3, ARHGEF12, AFDN, ANGPTL4, PPP3CA, BIRC6, HSPA9, PLOD2, CDK13, ITGA2, PTK2, EIF4G3, AKAP13, HNRNPA1, SMAD3, P4HA1, ENO1, SEC14L1, SBF2, EFNA5, PICALM, DGKD, TRIP12, PUM2, ATP13A3,
EEPD1, UAP1, HERC4, KDM2A, FNDC3B, FNIP1, EPRS1, HUWE1, EIF4B, EIF4A2, PLEKHG2, ZNF146, ZNF638, LRRFIP1, MSN, RTN4, CANX, YAP1, ETS1, AKAP9, TTC17, ARHGAP29, STAT3, SPRED2, GIGYF2

Decreased expression (100):
- RPS16 (ribosomal protein S16)
- VIM (vimentin)
- TMSB10 (thymosin beta 10)
- PTMA (prothymosin alpha)
- RPL35A (ribosomal protein L35a)
- GAPDH (glyceraldehyde-3-phosphate dehydrogenase)
- RPLP2 (ribosomal protein lateral stalk subunit P2)
- RPS24 (ribosomal protein S24)
- RPLP1 (ribosomal protein lateral stalk subunit P1)
- FTL (ferritin light chain)
- RPS8 (ribosomal protein S8)
- MT2A (metallothionein 2A)
- HSP90AA1 (heat shock protein 90 alpha family class A member 1)
- S100A10 (S100 calcium binding protein A10)
- HMGA1 (high mobility group AT-hook 1)
- RPS25 (ribosomal protein S25)
- RPL34 (ribosomal protein L34)
- RPS23 (ribosomal protein S23)
- CD44 (CD44 molecule (IN blood group))
- IFITM3 (interferon induced transmembrane protein 3)
- RPL37A (ribosomal protein L37a)
- HMGB1 (high mobility group box 1)
- RPL38 (ribosomal protein L38)
- RPL28 (ribosomal protein L28)
- RPS17 (ribosomal protein S17)
- RPL12 (ribosomal protein L12)
- RPS19 (ribosomal protein S19)
- RPS5 (ribosomal protein S5)
- RAP1B (RAP1B, member of RAS oncogene family)
- RPS14 (ribosomal protein S14)
- RPS21 (ribosomal protein S21)
- S100A9 (S100 calcium binding protein A9)
- TPT1 (tumor protein, translationally-controlled 1)
- TUBB (tubulin beta class I)
- RPS6 (ribosomal protein S6)
- RPL9 (ribosomal protein L9)
- PFN1 (profilin 1)
- EIF3K (eukaryotic translation initiation factor 3 subunit K)
- PSMC4 (proteasome 26S subunit, ATPase 4)
- SERF2 (small EDRK-rich factor 2)
- RPS3 (ribosomal protein S3)
- CNRIP1 (cannabinoid receptor interacting protein 1)
- RPL11 (ribosomal protein L11)
- RPL35 (ribosomal protein L35)
- YBX1 (Y-box binding protein 1)
- RPL36A (ribosomal protein L36a)
- RPS27A (ribosomal protein S27a)
- RPL32 (ribosomal protein L32)
- RPS12 (ribosomal protein S12)
- WSB1 (WD repeat and SOCS box containing 1)
- AP2B1 (adaptor related protein complex 2 subunit beta 1)
- RPS13 (ribosomal protein S13)
- H1-0 (H1.0 linker histone)
- RPS15 (ribosomal protein S15)
- GNAS (GNAS complex locus)
- RPL36 (ribosomal protein L36)
- CALM2 (calmodulin 2)
- UQCRB (ubiquinol-cytochrome c reductase binding protein)
- RPL31 (ribosomal protein L31)
- CTSD (cathepsin D)
- TPI1 (triosephosphate isomerase 1)
- IER3 (immediate early response 3)
- RPS10 (ribosomal protein S10)
- YWHAB (tyrosine 3-monooxygenase/tryptophan 5-monooxygenase activation protein beta)
- POLR2L (RNA polymerase II, I and III subunit L)
- NME2 (NME/NM23 nucleoside diphosphate kinase 2)
- ATP5MG (ATP synthase membrane subunit g)
- LGALS1 (galectin 1)
- PSMA7 (proteasome 20S subunit alpha 7)
- RNF220 (ring finger protein 220)
- COXFA4L3 (cytochrome c oxidase associated subunit FA4L3)
- RPL30 (ribosomal protein L30)
- RPS20 (ribosomal protein S20)
- RPL8 (ribosomal protein L8)
- RPS29 (ribosomal protein S29)
- FAU (FAU ubiquitin like and ribosomal protein S30 fusion)
- NOP58 (NOP58 ribonucleoprotein)
- PARK7 (Parkinsonism associated deglycase)
- ETS2 (ETS proto-oncogene 2, transcription factor)
- ATP5F1E (ATP synthase F1 subunit epsilon)
- HSPG2 (heparan sulfate proteoglycan 2)
- LMNA (lamin A/C)
- VPS72 (vacuolar protein sorting 72 homolog)
- UBB (ubiquitin B)
- TMEM123 (transmembrane protein 123)
- PPDPF (pancreatic progenitor cell differentiation and proliferation factor)
- FUS (FUS DNA/RNA binding protein)
- PTP4A2 (protein tyrosine phosphatase 4A2)
- UPF3B (UPF3B regulator of nonsense mediated mRNA decay)
- CHCHD2 (coiled-coil-helix-coiled-coil-helix domain containing 2)
- SEC61G (SEC61 translocon subunit gamma)
- PDCD5 (programmed cell death 5)
- ATP5F1B (ATP synthase F1 subunit beta)
- PNRC1 (proline rich nuclear receptor coactivator 1)
- RPL23 (ribosomal protein L23)
- COXFA4 (cytochrome c oxidase associated subunit FA4)
- RPS27 (ribosomal protein S27)
- SLC16A3 (solute carrier family 16 member 3)
- ELOB (elongin B)
- SLC25A5 (solute carrier family 25 member 5)

Gene list: Fedratinib (hydrochloride hydrate)_PANC-1
Fedratinib (hydrochloride hydrate) perturbation in PANC-1 cell line (Tahoe Therapeutics)
